Idiopathic nonspecific interstitial pneumonia Lung GSE73189
Homo sapiens, Enrichr library RNA-Seq Disease Gene and Drug Signatures from GEO

Study: GSE73189
Set type: genes differentially expressed between conditions of a GEO RNA-seq study
Resource: http://www.ncbi.nlm.nih.gov/geo/

Up-regulated or higher (498):
CAV1, MTUS1, TXNIP, GBP5, MCAM, C5AR1, PKP2, MT1A, ESYT2, PIK3IP1, GABARAPL1, TACC2, USP9Y, TXNRD1, NEDD9, ACSL1, TIMP3, CLIC4, SOD2, LPCAT1, MT1M, FLT1, GPRC5A, DPYSL3, SLC26A2,
ITPRIP, ELOVL5, ZFP36, F2R, ERRFI1, ST3GAL1, JAG1, SLC1A3, RGCC, SLCO4A1, CCL2, ABL1, SPRY1, PALM2AKAP2, WWC2, SNX30, ADGRF5, ATP1A1, WWTR1, MTHFD2, STC1, YBX3, ITGA8, RHOBTB2, B4GALT5,
GPR183, AHCYL2, EIF4A3, AKAP12, ANXA1, SWAP70, NR4A3, LTBP4, RGPD5, SLC39A14, LAMC1, STOM, CYCS, SLC30A1, ETS2, HAS2, AMD1, ASPH, CEBPD, LCP1, ARRDC3, HLA-DRB3, IGFBP7, SIK2, OSMR,
ETF1, MACF1, CRTAC1, METRNL, TSC22D3, PHC2, ITPRID2, CD38, SERPINA1, SPRY4, HEYL, SH3PXD2B, SERPINB1, MMP19, MRC1, SLC7A5, ATP1B3, TOP1, NFKBIA, GOLGA2P7, MTND6P3, AOC3, GPC3, LDLR, SERINC1,
UAP1, CDKN1A, MT-ND4L, ZBTB16, SLA, TRIB1, AXL, F3, MS4A7, ADAMTS9, KCNK3, RORA, TUBB6, HLA-DPA1, IL6R, CRYBG1, OLR1, ANGPT2, JMJD1C, ITPKC, JOSD1, TPSAB1, MT1X, KLF9, MKNK2,
C4BPA, FMO5, SBNO2, AKAP13, PDK4, LYVE1, VMP1, STAT3, IFI16, FN1, CYP1B1, SLC38A2, CFD, ELL2, LIF, C4B, SASH1, ARPP19, S1PR1, REL, BCL3, KDM6B, VEGFA, ITGB2, BTG2,
RTKN2, RBMS1, TMEM70, BCL6, LUM, SHANK3, COL4A1, CITED2, LIPA, CNKSR3, EIF1, SGMS2, SFTPA1, CREM, LAMB1, UTRN, FCHO2, EIF3A, UNC13B, EMP2, SNX25, RNF149, DNAJB1, FOS, GPX3,
AL513122, YWHAG, SLC25A25, PGAP1, COL6A2, HLA-DQB1, FOXO3, SLIT2, MSN, NPNT, SUSD6, FAM107A, DENND3, UBASH3B, THBS1, MEDAG, CCL21, GJA1, ABHD2, CLDN18, PIM1, RGS1, FNIP2, MAT2A, JUNB,
EDN1, ACSL4, WNK1, AFF1, TXLNGY, SIRAL2, NTM, DDX3Y, RPS6KA2, COL18A1, FKBP5, NAMPT, NR4A2, LRRK2, CRISPLD2, SMIM3, PLEKHG1, GSPT1, PER1, SAT1, TP53BP2, IL6, SPRING1, GRB10, MT1E,
IRAK3, PNRC1, ALPL, SERPINA3, FPR2, NCOA4, SGK1, B2M, ZFAND5, ALDH1A3, TACC1, LAMP3, NFKBIZ, RAB11FIP1, TCIM, EZR, CHD1, SLC19A2, RND3, EIF1AY, ELF1, CYBRD1, PRELP, AGER, ADAMTS1,
FILIP1L, PLEKHH2, HIVEP2, EGR1, PHLDA1, BHLHE40, SORT1, SMCHD1, ECM2, SLC6A14, FGL2, IDO1, UBC, RGS16, DUSP1, SELENOP, CXCL10, ETS1, NR4A1, PRDM1, ARID5A, PDGFRA, PIM3, NFATC2, ATP8A1,
PTPRC, IL6ST, CEMIP2, GK, PACSIN2, B4GALT1, IDI1, PNP, IGFBP3, CSF3R, CELF2, PKD1P1, PPP1CB, CCNL1, PRKAR1A, PHF20, BTG3, ARRDC2, FMO2, FOSL2, PTP4A1, ATP2B1, SOCS2, SERPINE1, HBA1,
CLEC4E, FASN, INSIG1, KCTD20, CACNA2D2, LIMCH1, SCN7A, ARC, C1QTNF1, SOCS3, MTND2P28, HIPK3, KLF4, DUSP6, EIF4A1, AFF4, KLF6, FPR1, MT-CYB, LHFPL2, SIK1, LDHA, IFNGR1, CH507-42P11, ANKRD28,
LONRF1, SLC31A2, RASD1, UTY, FGR, SPARCL1, COL6A6, RPS4Y1, PFKFB3, MT-ND4, DICER1, LIFR, TMPRSS2, CSRNP1, BMP2, LMO7, PGC, ZFP36L2, CEBPB, NFIL3, SPTBN1, NNMT, ATP11A, ZDHHC9, IL1R1,
STEAP4, RANBP2, SNX10, TGFBR2, ITGB1, MT-ND5, FOSB, ADAMTS4, RNF145, MYC, MCL1, NUP58, MAFB, AHNAK, SMAP2, ANK2, CLDN5, ID4, ADIPOR2, PTGS2, HOPX, HLA-DQA1, TSC22D1, ABLIM1, MMRN1,
SDC4, KIAA0040, GADD45B, MT2A, CFLAR, MAFF, CXCR4, OTULINL, RHOU, EMP1, PRKY, SLC26A9, PTX3, AREG, AQP4, PXDC1, ITGAX, NID1, DDX3X, RGS5, GBP1, ICAM1, LMNA, CCNH, TLR2,
IRS2, SDR16C5, TMEM165, SDCBP, TM4SF1, RCAN1, CD302, RGS2, NUP98, HBB, PDLIM3, IPO7, CH25H, ALKAL2, TSPYL2, SLAMF8, PTPRB, C11orf96, CHSY1, NDRG1, TIPARP, SPAG9, EFNA1, HIF1A, IQGAP1,
MT-ND2, GLUL, DDIT4, SLC2A3, ZNF106, BAG3, INMT, CD44, NAMPTP1, NCALD, TAP1, FLRT3, DDX21, PDPN, DEPP1, ZNF331, RDH10, LIMS1, SRGN, PLA2G4F, LRRFIP1, ANPEP, CD69, PICALM, SPSB1,
CLIC5, CAVIN2, ETV5, PTPN1, FHL1, CYTIP, CCBE1, CXCL9, MYADM, HBA2, TNFAIP3, CDC42SE1, NCOA7, NUDT16, DOCK9, CAB39L, GEM, SAMSN1, MFSD2A, SEC14L1, ANTXR1, NDST1, SLC39A8, AGO2, BTNL9,
CDC42EP4, GFPT2, PPP1R15B, RND1, TFCP2L1, DCN, ENPP2, KCNE4, BIRC3, PDE4D, MT-ND1, ALOX15B, RHOB, APOLD1, VSIG4, ADGRE5, KLF13, CD163, KDM5D, CXCL2, HMOX1, PELI1, CTSS

Down-regulated or lower (497):
RPL3 CFL1 MRC2 RPS25 PTGES3 TMED10 DYNLL1 TBX2 IFITM1 HSP90AB1 DNAJA4 S100A10 SFTPB S100A6 PLD3 RPS13 SHISA5 TMEM176B IFITM3 RPL27A CEACAM6 CD81 RPS3 EWSR1 NPC2
NUMA1 PRDX1 HNRNPC BCAM CDH1 APOE CETN2 AEBP1 IFI44 LGALS1 KRT19 FKBP1A LAMB2 ACTG2 KDELR2 ALDOA CAPS MTRNR2L8 YWHAE RHOC FCGRT ALOX5AP CP IGKV4-1 IGHA2
CTSA WDR1 TXNDC5 FCN3 CYP4B1 RPS17 CALM1 RPL17 ARPC1B TPM2 COL16A1 IGLC2 CTSE MTCO1P42 TUBB4B RPN2 IGLC1 RPL35A IGKV2D-28 RPL30 RPL35 COX4I1 MT-ATP6 GNAI2 LYZ
PABPC1 MYH11 RPS4X IGKV3-20 CD4 IGKV1-39 IGHA1 C4B IGKV1D-33 TYROBP DMBT1 LGALS3BP SCGB1A1 RPS2 CALM2 TNC SCD RPS6 HNRNPA1 IGHG4 GABARAP RPS12 IGLL5 RPL23A CAPN2
LDHB RPS20 ARHGDIB IGKV3-15 RPS27 SPTAN1 EPHX1 CLSTN1 RPL29 TGFBI SCGB3A2 ITM2B RPL31 RAC1 CLIC1 NES COTL1 MMP1 MT-CO2 RPLP2 TPP1 CD63 ACTB TMSB10 MUC4
OS9 AQP1 WFDC2 RPS16 ACADVL NUCB1 XBP1 MT-ND3 MAGED1 ATP5MC2 MMP2 C1R RPL18 IFI30 ACTA2 RPS15A RPS19 ANXA2 TMEM59 HSPA5 CTDSP1 IGHG3 PSAP EEF1G GJA5
IL32 MZB1 HNRNPA2B1 IGHG1 RPL27 RPL10A CCNL2 KRT17 STAB1 NACA RPS9 NME2 KRT8 GSN CCND1 IGLV2-11 AP2M1 HLA-DRA BPIFB1 MT-ND6 MTATP6P1 SSR4 RRBP1 KRT7 LAPTM4A
RPL12 GANAB BST2 C1S UBB AC010970 CALM3 LPAR4 SERF2 FBLN1 ANXA11 TPPP3 IGHGP FOLR1 C1orf116 FBP1 RPL23 PPIB MX1 RPS5 ITGA3 SYNGR2 JUP VCP EIF3C
RPL38 MYL12B CAPZB ANXA5 KCTD12 SRRM2 EEF1A1 DLEC1 CD68 RPL15 HLA-C POSTN H3-3A RPS18 MARCKS SH3BGRL3 CALR HDLBP HLA-DRB4 SIGLEC1 PDIA4 CSTB RPL7A RPL26 PFDN5
CLU MINK1 MTRNR2L6 VWF SPARC RNASE1 IGFBP4 JCHAIN TAGLN PNPLA6 RPL8 LPL RPL32 IGLC3 ATP5F1E MT-CO3 AGRN VAT1 SPINT2 VAMP8 SEC61A1 PDIA3 LAPTM5 ENC1 TIMP1
RAMP3 FXYD3 PTMS TPI1 CYB5A TPSB2 GPNMB ZYX SLPI HLA-E HLA-DRB1 EDF1 ATP5F1A RPLP1 APLP2 PFN1 PARP14 PPIA CLTC COL1A2 BGN EEF2 LRP1 SFTPC FTL
C4A RPS28 GNB1 TYMP PKM RPS24 KRT5 CTNND1 IGHG2 TMEM100 IGHV3-23 NPIPB5 CCN1 KDELR1 RPL28 HNRNPH1 CXCL17 SYNPO EPAS1 AQP3 C3 RPL18A ACTG1 CTSL SLC40A1
NAPSA RPS3A HSP90AA1 DDX39B IFI6 HLA-DMA SNRNP70 TAPBP IK TRAM1 AGR2 RAB1B ENO1 CCL18 RPS10 CTSB UBA1 ACP5 IGLV2-14 MTND1P23 RPL3P4 RPL36 FTH1 ZMIZ2 C16orf89
TMSB4X RPS8 RPL41 MUC1 LAMP1 TUBA1B RPL11 RPS15 SCGB3A1 NAGK MYH9 SERPINH1 PTGDS MMP14 RPL4 COL5A1 ZFP36L1 RPSA RPL37 EEF1D COL6A3 HMGN2 APP TCIRG1 RPS14
LY6E PTMA PLTP RPL19 MT-CO1 CSRP1 HLA-B SEL1L3 GAPDH HLA-DRB5 FAU UBA52 IFITM2 EIF4A2 XAF1 ARF1 ERGIC3 RPS27A PIGR IGHD ERP29 RPL34 LGMN HMGN3 CAPG
PTTG1IP RPL13A DPYSL2 COL1A1 SQSTM1 RBM6 ELN ANXA4 CIRBP MYL9 FLNA GNAS ACIN1 ACTN4 SLCO2A1 DNAAF1 IGKV1-5 MTCO3P22 CFB HSPA8 SELENOW IGLV2-23 PECAM1 RPL13 CTSD
CD151 CAVIN1 STAT2 GRN RNASEK ATF3 RACK1 ALDH1A1 IFI27 MGP C1QA NHERF2 MARCO ATP6V0D1 CD24 HLA-DPB1 CST3 PLXNB1 BSG ATF4 RPS23 NBL1 CDK5RAP3 GSTP1 ENG
S100A11 C1QC SSR2 TUBB TACSTD2 TGM2 HMGN1 ALDH2 RPL6 CTSZ MYL6 RPN1 IGFBP2 ISG15 KRT18 HLA-A MTND4P35 CD74 RPL5 PCBP2 RPL36A SLC44A4 RPL37A PLXNB2 FKBP8
ATP1B1 ARAP1 MUC5B TLE5 C1QB PRKCSH RPL21 IGLV2-8 RPL39 PPP2R1A LBH RPL14 RPL9 HSPB1 TSPAN1 ERBB2 CAPNS1 MMP7 SERPINF1 RPL7 TMBIM6 DES CD52 GSTA1 TPT1
RPL10 RPS11 IGHM OAZ1 TNFSF10 RPLP0 COL3A1 RPL24 RHOA MTRNR2L12 RPS7 TUBA1A NPIPA1 APOC1 P4HB PRDX5 IGHV4-59 SDC1 HSP90B1 PDIA6 IGFBP5 MTCO3P12
